MGS1224 Murine age9to12wk heart oral dose fatty acid tridocosahexaenoin v control GSE30495
Mus musculus, Enrichr library SysMyo Muscle Gene Sets

Study: GSE30495
Set type: genes differentially expressed in disease samples or models against controls
Resource: http://sys-myo.rhcloud.com/

Down-regulated or lower (124):
Kcnn2, Ift74, Ppat, Slc35f6, Mrps27, Mndal, H4c9, Epb41l4a, Hoxb5os, Naa40, Tefm, Spata13, Lmod3, Ankrd28, Septin3, Cx3cl1, Ets1, Rab20, Gon4l, Slc2a12, Hsbp1l1, Pdk4, Ntn4, F2r, Nav3,
Lcn5, Ulk1, Ppp4r3a, Ggt6, Cdk6, Arrdc4, Abhd17c, Prpf8, Stard3nl, 8430429K09Rik, Fgfr3-ps, Cnot12, Or55b4, Phf13, Apoa2, Tcof1, Tspan12, Col8a1, Ift70b, 8030474K03Rik, H2ax, Aldh5a1, Gtf3c3, Fam53a, Gm16055,
Ipo11, Loxl2, Magi3, Frmd4a, Esyt3, Ezh2, Proca1, Hebp2, Fosl2, Dync2i2, Manbal, Klk1b1, Mcm4, Nras, Timp1, Apod, Fstl1, Adam10, Rsl1d1, Mbtd1, Sox12, Ttyh2, Celrr, Msn, Sacs,
Clmp, Klhl40, Eif4a3, Hsd17b1, Tmem127, Fbn1, Tead3, Timm9, Gask1b, Pgap2, Rhpn1, Prune2, Ehhadh, Hook2, Arl8a, Cwc27, Gm12115, Loxl1, Zfp110, Rgma, Gm10401, Dmrtb1, Sec31a, Hhat, Rab11fip5,
Tfe3, Sh3bp5, Tmem125, Rap2c, Tlr9, Tnfaip2, Sun3, Strc, Cnfn, Gm17508, Tshb, Tbc1d8, Ddx23, Ift122, Ttc39a, Cited1, Cxxc5, Lrrc8b, Ift70a1, RP23-259J8.8, Xylt2, Kel, Cfap20dc, Rab8b
